Organism: Mus musculus (genes given as human orthologs)
Source: ChEA3 benchmark signatures
Content: genes that go up after a single transcription factor is knocked out, knocked down or overexpressed (GEO study)

Genes (271):
ABCC3, ACOT9, ACTG1, ADAMTS1, AIMP2, AJUBA, ALDH1A3, ALPL, ANP32B, ANXA3, AOC1, AQP5, ARMCX2, ARRDC4, ASNS, ATF3, ATF4, ATF5, ATP13A3, ATP1B3, ATP5F1B, BACH2, BARX2, BASP1, BTBD19,
BTG2, C1QBP, C3, CALM1, CALR, CAVIN2, CCN1, CCN2, CCT5, CCT6A, CD14, CDC42EP3, CDHR1, CDK5RAP1, CDKN1A, CEACAM1, CHAC1, CLCA2, CLDN23, CLDN4, CLDN7, CLIC4, CLIC6, CLU, COL6A3,
CP, CRISPLD2, CSF3, CSRP1, CTDSPL, CTNS, CTPS1, CTR9, CXCL1, CXCL16, CYP1B1, CYTIP, DDIT4, DDX39A, DEPDC7, DMBT1, DMKN, DNAJA1, DNAJB1, DNMT1, DUSP1, DUSP5, DUSP8, EDN1, EGLN3,
EGR1, EHD1, ENO1, EPGN, EPHX1, ESYT3, F2RL1, F3, FABP5, FAM107B, FAM167A, FAM3C, FBL, FGD6, FHL2, FLNA, FRMD6, FXYD3, FXYD6, GADD45A, GADD45G, GALNT15, GAR1, GARS1, GNG12,
GPD2, GPRC5A, GPX3, GSN, H1-2, HBEGF, HIF1A, HILPDA, HMGCS1, HSP90B1, HSPA1A, HSPA1B, HSPA5, HSPB1, HSPD1, HSPH1, IARS1, ICAM1, IDI1, IDO1, IER3, IFFO2, IFNGR1, IFRD1, IL5,
INSIG1, IRF2, IRS1, ISYNA1, ITGB8, KCNN4, KLF6, KLF7, KRT18, KRT7, KRT8, KRT80, LAD1, LCMT1, LCN2, LDHA, LGALS7, LGI4, LHFPL6, LIF, LRG1, LRRC59, LRRC8D, LUC7L3, LYPD3,
MACC1, MAFK, MANF, MAP3K1, MAP3K5, MARCKSL1, MARS1, MBOAT1, ME1, MEMO1, MOGS, MORC4, MORF4L2, MRPS18B, MTHFD2, MUC13, MYB, MYBBP1A, NARS1, NEAT1, NFKBIA, NGF, NIBAN2, NIPAL2, NME1,
NME2, NOCT, NOP56, NOP58, NOTCH1, NUCB2, NUCLEOLIN, OGFRL1, OLFM4, OSBPL3, OTUD1, OXTR, PADI2, PADI4, PARD6B, PCBP1, PCNA, PCP4, PDGFB, PDLIM4, PGK1, PKP1, PLAUR, PLIN2, PLS3,
PLSCR2, PPID, PRPS1, PSAT1, PXDC1, RAB11FIP5, RAN, RANBP1, RASD1, RBM20, RBMS1, REXO2, RHOB, RHOV, RNF19A, RPN1, S100A10, S100A14, S100A16, SBSN, SERPINB5, SFN, SLC3A2, SLC45A3, SLC5A5,
SLC5A8, SLC7A1, SLC7A5, SPINT1, SPNS2, SPRR1A, SRM, SRSF3, ST14, SYN2, TACSTD2, TCP1, TGFB2, TGM2, THBS1, TM4SF1, TMBIM1, TMED3, TMEM147, TMEM154, TMEM86A, TMPRSS11A, TNFAIP1, TNFRSF12A, TNNC1,
TPH1, TPM4, TRIB1, TRIB3, TRIM16, TUBA1A, TUBB2A, TUBB2B, TUFT1, UCHL3, UTP20, WEE1, XBP1, XDH, YBX3, YWHAH, ZC2HC1A, ZFP36, ZNHIT6, ZRANB2, ZYX

Experiment: RUNX1 KO MOUSE GSE47375 CREEDSID GENE 2899 UP
